# Bimatoprost_LS 180

Organism: Homo sapiens
Source: Harmonizome dataset Tahoe Therapeutics Tahoe 100M Perturbation Atlas
Set type: drug perturbation
Association: gene-drug perturbation associations by differential expression of gene following drug perturbation
Measurement: gene expression by RNA-seq

Bimatoprost perturbation in LS 180 cell line (Tahoe Therapeutics)

Increased expression (100):
MYO1E, RPS12, LMO7, EXT1, VCL, LGR4, VIM, ONECUT3, MT2A, ERRFI1, CD55, MUC13, TNFRSF21, FN1, MARCHF3, TPT1, MYL6, AKAP12, TM4SF1, CRIM1, KLF5, HNRNPH1, PDLIM5, PPP3CA, GPC6,
POF1B, LURAP1L, ARHGAP42, B2M, ATP2B1, NCEH1, DST, MACF1, SERPINE1, PDE10A, NFAT5, RIGI, NR4A1, CYP3A5, TUFT1, CXCL8, HSPA8, RND3, CTNND1, RPL14, PLAUR, CFAP44, MAGI2, DUSP16, WWOX,
LAMB3, GADD45A, BASP1, CEACAM5, SQSTM1, RPS7, AREG, FOSB, PRKCSH, ST3GAL6, HADHA, SIDT1, ANXA1, MYO6, KIF5C, NAV2, GAREM1, PALM2AKAP2, NAP1L1, IGFBP3, MICAL2, RDX, OSMR, TMF1, USP53,
TMC5, GLIS3, RPS18, TNFSF15, NABP1, EEF1A1, OASL, ATP5F1E, NLGN1, BBS9, B4GALNT3, IGFBP5, SMYD3, TRIB1, INTS6, PRR5L, COL6A3, ABTB2, CATSPERB, MYOF, OFD1, RAI14, CRY1, PLOD2, ITGA2

Decreased expression (100):
GAPDH MUC6 NPSR1 TMSB10 MUC5AC PABPC1 ITGA6 PTMA ANXA2 PKM RPS6 ACTN4 KRT8 HSPD1 TNS4 FLNB LDHA PHLDA1 POTEF NALF1 AHNAK P4HA1 AGAP1 GREB1L CALB1
TXNIP GRIN2B GPHN S100A6 PERP EEF2 FTH1 UBC RPL8 LRRFIP1 RREB1 KIF5B ACTG1 KRT18 BCAT1 EPCAM GOLGA4 ALCAM ANKRD11 PPP2R2A HMGA1 PNISR ATP5F1B NCOR1 ATP1B1
CD46 MUC17 MUC5B PTEN LMNA TFF3 GMDS SETD5 P4HB PIGR ANTXR2 RPS23 NFIA RPL23 ENO1 FERMT1 YBX1 ITGB4 GCC2 DLG1 ESYT2 DEK TPM4 PTBP3 TBL1XR1
CCND1 RBPJ SLC7A11 IQGAP1 PRSS3 PPP2R5C FOSL1 FAM13A RPS5 RPL32 RNF43 APBB2 SBF2 S100A10 RPL35A FUT8 MAML2 BCKDHB PFN1 PCBP2 RPS8 TRIM2 MGAT5 ARHGAP12 ANKRD17
